Gene set: MCF7 FULVESTRANT 100NM 24H
Species: Homo sapiens
Database: Enrichr library Sciplex Drug Perturbation Signatures 2025
Set type: genes differentially expressed after treatment with a drug or compound
Resource: https://jaspar.elixir.no/

Up-regulated or higher (498):
AAK1, ABCC3, ABCC5, ACAA2, ADAM10, ADAMTS19, ADARB1, ADCY5, ADD1, AFAP1, AFF4, ALCAM, ALDH7A1, ALKBH5, ANK3, ANKRD50, ANKS1B, ANXA2, ANXA7, ANXA9, AOPEP, APBB2, APP, ARB2A, AREL1,
ARFGEF2, ARFGEF3, ARHGAP12, ARHGAP35, ARHGAP5, ARHGEF3, ARPC2, ARRB1, ATMIN, ATOSA, ATP1B1, ATP2A3, ATP6AP1, ATP6V0D1, ATP9A, ATRAID, ATXN2, AUTS2, BACE1, BAG5, BBX, BCAS3, BCAS4, BCL2L1, BCOR,
BPNT2, BRD10, BRWD1, BSG, BTBD2, CA4, CABLES1, CALML5, CAMK1D, CAMK2D, CANT1, CAPNS1, CARM1, CBX1, CCDC125, CCDC142, CCDC148, CCDC50, CCSER1, CD24, CD2AP, CDC50A, CDK6, CDPF1, CERS2,
CERS4, CHCHD2, CHD6, CLEC3A, CLINT1, CLIP1, CLU, CNKSR3, CNNM2, CNOT4, CNPY3, COBL, COBLL1, COX14, COX5B, CPEB4, CPLANE1, CPT1A, CRTC1, CRY2, CSDE1, CTNNA3, CTNND2, CTSA, CYRIB,
DAAM1, DAG1, DBF4B, DCPH1, DDI2, DDIT4, DENND4C, DGKD, DHRS7B, DIAPH2, DIS3L, DKK1, DLGAP4, DNAJB14, DNAJC22, DNASE2, DOCK8, DRAM1, DSTN, DYNLL2, EEIG1, EFNA5, EHMT1, EIF4G1, ELF3,
ELOVL7, ENO1, EPB41L5, ERBB3, ERBB4, ERC2, ERGIC1, ERICH1, ESR1, ETFA, FAM107B, FAM174B, FAM185A, FBP1, FBXL18, FBXL20, FBXO42, FBXW11, FERMT2, FGF13, FKBP8, FNBP1, FNDC3B, FOXA1, FOXN3,
FOXP1, FTH1, FXYD3, GABBR2, GABPB2, GANAB, GAREM1, GATA3, GATC, GLI3, GNAI2, GNPTAB, GNS, GOLGA3, GPR157, GPR160, GPR39, GPRC5A, GRAMD1A, GREB1L, GRN, GTF2I, GTF2IRD2B, GTF3C5, H2AC6,
H2BC5, H2BC8, HDGF, HDGFL3, HECTD1, HERC1, HERC2, HID1, HILPDA, HRNR, HS3ST5, HS6ST3, IBTK, ID2, IER2, IER5L, IFI6, IGFBP2, IGFBP5, IL13RA1, INSR, IRF2BPL, ITFG2, ITPR2, ITSN2,
JAK1, KATNIP, KAZN, KCND3, KDELR1, KDM5C, KIAA0319L, KIAA0513, KIF13B, KMT2E, KRT18, KRT8, KRT81, KYNU, LCOR, LDLRAD4, LGALS8, LMTK2, LRBA, LRFN5, LRP10, LRP1B, LRP5, LY6E, LYRM2,
MAML3, MAP3K3, MARCHF7, MBNL2, MBTPS1, MBTPS2, MCU, MDH2, MECOM, MFN2, MIA3, MIDN, MLLT3, MLPH, MMAB, MMP12, MON1B, MPZL1, MRFAP1, MRTFA, MSL2, MTA3, MTOR, MXD4, MYO1B,
MYO1E, N4BP3, NAV1, NBEA, NCALD, NCBP3, NCOA3, NECAB1, NEDD8, NFAT5, NHS, NIPA1, NIPAL2, NOTCH3, NOVA1, NPNT, NQO1, NR2F2, NRG3, NSMAF, NSMCE2, NT5C3A, NUDT19, NUP62, OGFR,
OSBPL8, OSGIN2, OTUD7B, PACS1, PACSIN2, PAFAH1B1, PAIP2, PARD6B, PATJ, PAWR, PBX1, PCSK2, PCSK6, PDE4D, PDIA3, PDSS2, PEBP1, PHACTR2, PHAX, PIAS1, PICALM, PIK3CB, PKNOX1, PLCB1, PLEKHA5,
PLEKHB2, PLEKHF2, PLK2, PNKD, POTEF, POU2F1, PPM1G, PPP1R10, PPP6R2, PPT1, PREX1, PRKCD, PRKG1, PROC, PRPSAP1, PSD3, PSME1, PTMS, PTPN12, PTPN3, PTPRF, PTPRK, PUM1, R3HCC1L, RAB20,
RAB3D, RAB3IP, RAB7A, RACK1, RALGAPA1, RALGAPA2, RALGPS2, RANBP10, RAPGEF1, RARG, RASEF, RBM15, RBM4B, RBM6, RDX, RFX1, RGS6, RHOQ, RHOT1, RILPL1, RMND5B, RNF213, RPL11, RPL13A, RPL15,
RPL19, RPL38, RPS6KA5, RSRP1, RTN3, RTN4RL1, RUNDC1, S1PR3, SACK1B, SAR1A, SAR1B, SASH1, SBNO1, SCAF8, SCAMP3, SCMH1, SDHB, SEMA3E, SEMA5A, SETDB1, SGMS1, SH2D3A, SH3BGRL, SHROOM2, SIL1,
SLC11A2, SLC12A2, SLC16A6, SLC25A16, SLC25A26, SLC25A5, SLC2A13, SLC30A9, SLC41A2, SLC44A2, SLC9A1, SMAD3, SMIM14, SMIM44, SNX27, SOS1, SOS2, SPATS2, SPECC1, SPPL2A, SPPL3, SPRING1, SQSTM1, SRRM2, ST3GAL1,
STAT3, STK24, STK38, STMN1, SYNJ2BP, SYTL2, TACC1, TAF7, TALDO1, TANC2, TAOK3, TAPBP, TAX1BP1, TBX2, TCF12, TCF7L2, TCTA, TCTN3, TENT2, TET3, TFDP2, TGFB2, TGFBRAP1, THEM4, THRB,
TIAM1, TKT, TLN1, TM9SF3, TMBIM6, TMEM123, TMEM132A, TMEM150C, TMEM263, TMEM94, TMTC2, TNRC6B, TNS3, TOB1, TP53INP1, TPT1, TRAFD1, TRIM24, TRIP12, TRIP4, TRIQK, TRNAU1AP, TSC2, TTC3, TTC39C,
TTC6, TUBGCP2, UACA, UBE2H, UBE4B, UBL4A, UBR4, UBR5, UFL1, UGDH, USP22, VAPB, VIRMA, VMP1, VPS13B, VPS9D1, VTI1A, WAC, WASF2, WASL, WWOX, WWP1, WWP2, XRN2, YME1L1,
YWHAB, ZBTB38, ZBTB7A, ZDHHC7, ZFAND3, ZFHX3, ZFP36L1, ZHX3, ZKSCAN1, ZMYND8, ZNF217, ZNF254, ZNF394, ZNF444, ZNF609, ZNF627, ZNF652, ZNF704, ZNF710, ZNF821, ZNF83, ZNF91, ZNHIT1

Down-regulated or lower (499):
AARS1, ABCA12, ABCA5, ABL1, ABR, ABTB2, ACAP2, ACBD6, ACTN1, ADCY1, ADCY9, ADRM1, AGR2, AHCYL2, AK1, AKAP13, AKAP9, ANKRD26, ANO6, ANP32B, AP1G1, APPBP2, AREG, ARHGAP11B, ARHGAP26,
ARIH1, ARL15, ASH1L, ASPM, ASXL2, ATAD2, ATG7, ATL2, ATP2A2, ATP2B4, ATP5F1E, ATP6V0E1, ATRNL1, ATXN1, ATXN7, ATXN7L1, BASP1, BAZ1A, BAZ1B, BCL2, BDP1, BLVRB, BPTF, BRCA1, BRCA2,
BRI3BP, BRIP1, BTAF1, BZW2, CABIN1, CADM1, CALCR, CALR, CAMSAP2, CAPZB, CASK, CCAR1, CCDC170, CCND1, CCT2, CD44, CDC123, CDKAL1, CDT1, CELF1, CELSR1, CELSR2, CEMIP2, CENPE, CENPP,
CEP192, CHCHD3, CHD1, CHD9, CKAP5, CLASP1, CLASP2, CLIC4, CLOCK, CLTC, CMSS1, CNOT10, CNOT6, COL4A5, COX6C, CSE1L, CSTPP1, CTBP2, CTSD, CUEDC1, CUX1, DARS1, DCDC2, DDAH1, DENND4A,
DEPTOR, DHDDS, DHX9, DIAPH1, DIAPH3, DIDO1, DLG1, DLG5, DNA2, DNAH14, DNAJB6, DNAJC5, DOCK7, DSCAM, DSPP, DUSP16, DYNC1H1, DYRK1A, E2F6, EEF1A2, EEF2K, EEIG2, EHBP1, EIF2AK3, EIF2S1,
EIF4B, EIF4G3, ELAPOR1, ELOF1, ELOVL6, ELP2, EMP2, ENTREP1, EPHA4, EPRS1, EPS15L1, ERBIN, ESYT1, ETF1, EVL, EXOC4, EZH2, FAF1, FAM120B, FAM168A, FANCA, FANCC, FANCI, FANCM, FARP1,
FBXO34, FDPS, FHIP1A, FLNB, FMN1, FNBP4, FUS, GALNT10, GAPDH, GATAD2A, GCN1, GDI2, GFRA1, GINM1, GLYR1, GMPS, GNA12, GNA14, GNAS, GNGT1, GOLGA4, GPBP1, GPC6, GPHN, GREB1,
GSE1, GSK3B, GTF2IRD1, H3-3B, HACD2, HACD3, HAT1, HEATR1, HELLS, HIF1A, HIP1, HIVEP3, HOOK2, HS3ST3A1, HSP90AA1, HSP90AB1, HSP90B1, HSPB1, HYCC2, HYOU1, IFI27, IGF1R, IGSF1, IMMP2L, INO80,
IQANK1, ITGB5, ITPK1, ITPKC, ITPRID2, JMJD1C, KAT6B, KDM2A, KDM2B, KDM4C, KHSRP, KPNB1, KRT19, LARGE1, LARP4B, LBR, LDLR, LDLRAD3, LGALS3BP, LIN52, LITAF, LLGL2, LMBR1, LOC112694756, LONRF2,
LPP, LRCH3, LRIF1, LRIG1, LRMDA, LRRC58, LURAP1L, LYPD6B, MACF1, MAGT1, MALRD1, MAP4, MAP4K3, MAP7, MBD5, MBNL1, MDM2, MED12L, MED13L, METTL16, MIDEAS, MIS18BP1, MKI67, MREG, MTDH,
MTHFD1, MYB, MYBL1, MYO9A, MYOF, MZT2A, NAALADL2, NCKAP5, NFIB, NFX1, NHERF1, NHSL1, NIPBL, NKAIN1, NLN, NOL10, NOS1AP, NR4A1, NRAS, NRCAM, NRIP1, NSD3, NT5C2, NUCKS1, NUP107,
NUP160, NXNL2, OLA1, OSBPL10, PALLD, PAPSS2, PARD3, PCLO, PCNT, PDCD4, PDIA6, PDLIM5, PDXK, PGCKA1, PGR, PITPNB, PITPNC1, PKP4, PLOD2, PLXNA4, PMEPA1, PNKP, POC1B, POLG2, POLR2A,
PPFIA1, PPIB, PPM1D, PPP1R13B, PPP2R5C, PPP3CA, PPP4R3A, PPP4R3B, PRAG1, PRC1, PRELID1, PRKCA, PRKCE, PRKDC, PRKRIP1, PRLR, PRPF3, PRPF40A, PRR11, PSEN1, PSMC5, PSMD1, PTEN, PTPN1, PTPRA,
PTPRG, PTTG1IP, PUS7, QRICH1, RAB10, RAB31, RABEP1, RABGAP1, RAD51B, RASGRP1, RASSF8, RBL1, RBM39, RERG, RFWD3, RHEB, RHOBTB3, RNF115, RNF121, RNF24, RNFT1, RORA, RPL32, RPL37, RPL4,
RPLP0, RPRD1A, RPRD2, RPS19, RPS2, RPS21, RPS6, RPS6KA3, RSRC1, RTF2, RTN4, RUFY1, RUNX1, SCAI, SCAPER, SDK1, SEC11A, SELENOI, SEMA3C, SENP6, SEPTIN9, SERINC5, SERP1, SF3B3, SFPQ,
SFSWAP, SFXN1, SFXN2, SGCG, SH3BP5, SH3D19, SIKE1, SIN3A, SIPA1L1, SIPA1L3, SKA2, SLC19A2, SLC24A3, SLC39A6, SLC4A7, SLC7A2, SLCO3A1, SLF1, SMC3, SMC4, SMG6, SMYD3, SNX29, SPAG9, SPICE1,
SPIDR, SPOPL, SPTAN1, SPTBN1, SPTBN2, SRBD1, SRGAP1, SRPK2, SRRM1, SSH2, SSR2, SSR4, STARD10, STARD13, STAU1, STC1, STC2, STK39, STXBP5, SULF2, SVIL, SYNE2, SYNRG, SYT1, SYTL4,
TANC1, TAOK1, TBL1X, TENM3, TET2, TFAP2A, TFF1, THBS1, THSD4, TJP1, TLK1, TMEM164, TMEM245, TMEM44, TMOD3, TMPRSS4, TMSB10, TNK2, TNPO3, TOP2A, TOPBP1, TP53, TPD52L1, TPI1, TPM1,
TPM3, TPM4, TPR, TRA2A, TRA2B, TRAP1, TRIM25, TRIM33, TRIO, TRIP11, TRNT1, TRPS1, TSEN2, TUBA1B, TUBD1, TUFM, TUG1, TXN2, UBAP2, UBB, UBE2D2, UBE2E1, UBE2G1, UBE2Z, UBE3C,
UBR2, UBTF, UGGT1, UNK, URI1, USP15, USP32, USP9X, VCL, VPS72, WDHD1, WDR20, XBP1, XPO1, XRCC5, YWHAE, YWHAQ, YWHAZ, ZNF148, ZNF277, ZNF431, ZNRF1, ZRANB3, ZSWIM6
